Gene list: CPC012 HT29 6H-BRD-K08307026-10.0
Species: Homo sapiens
Database: Enrichr library LINCS L1000 Chem Pert
Set type: genes differentially expressed after treatment with a drug or compound
Resource: https://clue.io/

Up-regulated or higher (85):
AASS, ABI2, ACSF2, ADH5, ADRA2A, AK2, ANKRA2, APOE, ARHGAP28, ASRGL1, ATP11A, ATP2B1, BAP1, BCLAF1, C11orf71, C5, CA14, CA4, CARMIL1, CBLL1, CCL25, CD44, CDC40, CDH3, CDHR1,
CDX1, CENPS, CEP76, CFH, CPD, CPS1, CREB1, CREM, DDIT4, DKK3, DPT, EDDM3B, EHD3, ERLIN1, FADS1, FAIM, FBXL12, FLJ42627, FOXC2, GADD45B, GHR, GTF2H3, HDAC6, HDC, HNF4G,
HNRNPAB, HOMER2, HSD17B11, ITPR1, IVNS1ABP, JPT2, JUN, KIF5C, MNAT1, MPIG6B, NALF1, NFATC3, NKAPD1, OR2B2, PAX4, PHKG2, PLCE1, PRCP, RAC2, RBM15B, RHOV, SH3BP5, SLC2A6, SLC75A1, SNCA,
SORBS3, STX1A, TCERG1, TLCD3A, TRIM13, UBE2C, UBQLN2, UTP14A, VWA7, ZNF148

Down-regulated or lower (24):
APRT BLOC1S1 CA9 CENPC COPB2 CRB1 CTTN DAXX EGFR EIF1 EML3 GADD45A GNB1 GNL3L HROB LHCGR MYL9 NSDHL OXCT1 PLCB3 PSMD10 SHB TCTN3 UBE2L6
